Set: BRD-K49328571_dasatinib_MCF10A_24_h_1.11_um
Species: Homo sapiens
Database: Harmonizome dataset LINCS L1000 CMAP Signatures of Differentially Expressed Genes for Small Molecules
Set type: small molecule perturbation
Association: gene-small molecule associations by differential expression of gene following small molecule perturbation
Measurement: gene expression by L1000 assay

Increased expression (189):
1060P11.3, ABCA8, ADD3, ADH1B, ADIRF, AGL, AHNAK2, AKR1C1, AKR1C2, ALDH2, ANK3, ANXA4, APOD, APOE, AQP3, ASS1, ATF3, BCL6, BST2, BTG1, C3, CAPN1, CCNA1, CCNG2, CD36,
CD55, CDH3, CFB, CFD, CHI3L1, CHL1, CHN1, CHRDL1, CILP, CLCA4, CLDN10, CLDN7, COL3A1, CRABP2, CRIP1, CRYAB, CTSD, CTSK, CXCL12, CYP4B1, DCN, DEFB1, DPT, DUSP22, EGFL6,
EIF4B, ENPP4, FABP4, FAM13A, FAXDC2, FBLN1, FGF9, FGFR2, GAS1, GATA3, GDF15, GLRX, GPNMB, GPX3, GULP1, GUSBP3, H2AC25, H2BC5, HACL2, HBB, HOXA5, HPGD, HSD17B4, HSPB8, ICAM3,
ID2, IFI27, IFI6, IFIT1, IFITM1, IFT27, IGKC, IGL, ISG15, ITM2C, KRT13, KRT19, KRT6A, KRT7, KYNU, LAMP3, LCN2, LDOC1, LGALS3BP, LHFPL2, LTA4H, LTBP3, LUM, LXN, LYZ,
MAL, MEF2C, MEIS1, METRN, MINDY1, MMP9, MSLN, MUC1, MVP, MX2, MXRA5, NBEA, NFIL3, NMRK1, NMU, NR4A2, OAS1, PAM, PCCB, PDZK1IP1, PFKM, PGD, PI3, PLAAT4, PLEKHB1,
PNPLA4, PNRC1, POLD4, PPIC, PPL, PRDX2, PRR15L, PRUNE2, PTGDS, RAB25, RARRES1, RASSF2, RFX5, RGCC, RGS1, RGS2, RIPOR2, S100A14, S100A4, S100A7, S100A8, S100A9, SCNN1A, SCPEP1, SEL1L3,
SELENBP1, SERPINB3, SERPINF1, SFTPA2, SGK1, SKAP2, SLC16A7, SLC1A1, SLC34A2, SLPI, SPINT1, SPOCK2, SPON1, SPRR3, STS, SULF1, SULT1A1, SYBU, SYNE2, TCIM, TFRC, TM7SF2, TMOD1, TMT1A, TNFAIP2,
TNFSF10, TPD52L1, TRD, TRDV3, TRIM2, TRIM22, TRIM29, TSC22D3, TST, TUBA1A, TXNIP, VCAN, XIST, YPEL5

Decreased expression (86):
- ACTN1 (actinin alpha 1)
- ADM (adrenomedullin)
- ADRB2 (adrenoceptor beta 2)
- ARL4C (ARF like GTPase 4C)
- ATP1B1 (ATPase Na+/K+ transporting subunit beta 1)
- BASP1 (brain abundant membrane attached signal protein 1)
- CALD1 (caldesmon 1)
- CAV1 (caveolin 1)
- CAVIN1 (caveolae associated protein 1)
- CCDC86 (coiled-coil domain containing 86)
- CCN1 (cellular communication network factor 1)
- CCND2 (cyclin D2)
- CD24 (CD24 molecule)
- CDC25A (cell division cycle 25A)
- CDC42EP3 (CDC42 effector protein 3)
- CDC6 (cell division cycle 6)
- CEP55 (centrosomal protein 55)
- COL4A1 (collagen type IV alpha 1 chain)
- COL4A2 (collagen type IV alpha 2 chain)
- CRIM1 (cysteine rich transmembrane BMP regulator 1)
- CTNNAL1 (catenin alpha like 1)
- CTSV (cathepsin V)
- CX3CR1 (C-X3-C motif chemokine receptor 1)
- CXCL3 (C-X-C motif chemokine ligand 3)
- DDAH1 (dimethylarginine dimethylaminohydrolase 1)
- DDX3Y (DEAD-box helicase 3 Y-linked)
- DKK3 (dickkopf Wnt signaling pathway inhibitor 3)
- DTL (denticleless E3 ubiquitin protein ligase adapter)
- ECI2 (enoyl-CoA delta isomerase 2)
- EPB41L2 (erythrocyte membrane protein band 4.1 like 2)
- F3 (coagulation factor III, tissue factor)
- FOSL1 (FOS like 1, AP-1 transcription factor subunit)
- FST (follistatin)
- GINS2 (GINS complex subunit 2)
- GLIPR1 (GLI pathogenesis related 1)
- HACD3 (3-hydroxyacyl-CoA dehydratase 3)
- HMGA2 (high mobility group AT-hook 2)
- HSPA1A (heat shock protein family A (Hsp70) member 1A)
- IGF2BP3 (insulin like growth factor 2 mRNA binding protein 3)
- IGFBP3 (insulin like growth factor binding protein 3)
- IRS2 (insulin receptor substrate 2)
- JMJD6 (jumonji domain containing 6, arginine demethylase and lysine hydroxylase)
- KDM5D (lysine demethylase 5D)
- LAMA3 (laminin subunit alpha 3)
- LEF1 (lymphoid enhancer binding factor 1)
- MAPKAPK3 (MAPK activated protein kinase 3)
- MARCKS (myristoylated alanine rich protein kinase C substrate)
- MCM10 (minichromosome maintenance 10 replication initiation factor)
- MXRA7 (matrix remodeling associated 7)
- MYBL2 (MYB proto-oncogene like 2)
- MYL9 (myosin light chain 9)
- MYLK (myosin light chain kinase)
- NIBAN1 (niban apoptosis regulator 1)
- NRG1 (neuregulin 1)
- PCDH9 (protocadherin 9)
- PFKFB3 (6-phosphofructo-2-kinase/fructose-2,6-biphosphatase 3)
- PHACTR2 (phosphatase and actin regulator 2)
- PLAU (plasminogen activator, urokinase)
- PMAIP1 (phorbol-12-myristate-13-acetate-induced protein 1)
- PODXL (podocalyxin like)
- PPP2CB (protein phosphatase 2 catalytic subunit beta)
- PSPH (phosphoserine phosphatase)
- PTX3 (pentraxin 3)
- REEP5 (receptor accessory protein 5)
- RFC2 (replication factor C subunit 2)
- RPS4Y1 (ribosomal protein S4 Y-linked 1)
- SACS (sacsin molecular chaperone)
- SCGB2A2 (secretoglobin family 2A member 2)
- SERPINE1 (serpin family E member 1)
- SERPINE2 (serpin family E member 2)
- SKP2 (S-phase kinase associated protein 2)
- SLC20A1 (solute carrier family 20 member 1)
- SLC39A14 (solute carrier family 39 member 14)
- SPP1 (secreted phosphoprotein 1)
- TAGLN (transgelin)
- TARP (TCR gamma alternate reading frame protein)
- TGFB1I1 (transforming growth factor beta 1 induced transcript 1)
- TGFBI (transforming growth factor beta induced)
- THBS1 (thrombospondin 1)
- TMEM158 (transmembrane protein 158)
- TMEM176A (transmembrane protein 176A)
- TMEM176B (transmembrane protein 176B)
- TUBB6 (tubulin beta 6 class V)
- TYMS (thymidylate synthetase)
- UBE2S (ubiquitin conjugating enzyme E2 S)
- ZWINT (ZW10 interacting kinetochore protein)
